# CPC019 VCAP 24H-BRD-K50177987-10.0

Organism: Homo sapiens
Source: Enrichr library LINCS L1000 Chem Pert
Set type: genes differentially expressed after treatment with a drug or compound
Resource: https://clue.io/

Up-regulated or higher (14):
C1QB, CALU, COLGALT2, CTNNA1, CTRB2, EYA2, GJB3, HTR3A, ITGA8, L1CAM, NOLC1, NOX4, NRG1, PLEKHH3

Down-regulated or lower (13):
BTBD7 CGREF1 APOOL CD7 FSD1 ANGPT2 BBX JADE2 ADGRB3 QTMAN ATXN2L DYRK2 DUSP1
